Organism: Homo sapiens
Source: Harmonizome dataset CM4AI KOLF21J CRISPRi Gene Perturbation Atlas
Set type: gene perturbation
Association: gene-gene perturbation associations by differential expression of gene A following perturbation of gene B
Measurement: gene expression by RNA-seq

Increased expression (256):
SPATA31G1, OR9G4, DDC, MST1, ETV7, SCART1, TBXA2R, NT5C1B, PMP22, C5AR2, CFAP52, IER5L, CRYBA1, DPRX, LRRIQ4, PPP1R3A, GOLGA8T, KPNA7, GSTT4, KISS1, ADAP2, IGIP, SPAG6, CPB1, TDRD9,
C8orf74, SHE, PRICKLE4, SFTPB, IL22RA1, HCRTR1, SYBU, TM4SF1, GLYAT, C8orf48, GJB5, CASP4, TAS2R1, SPINT3, SLC23A1, CELF3, RFX6, NKD2, CHTF8, FXYD2, WFDC11, CLEC2L, GALNT9, STOML3, DNAH5,
ATAD3C, BMP5, NWD2, MYO1G, GRP, SP5, CHRNB2, ICAM2, OIT3, PRR29, TDO2, NKPD1, IZUMO3, SPMIP11, GPR35, STX11, SRGN, SLC2A7, TFF2, GPR37L1, GATA3, DDTL, IL1R2, TYROBP, YPEL4,
NECTIN4, SPATA31H1, NHERF4, CIMAP1D, MDFIC2, TENT5D, TAFA3, H3C1, ANGPTL8, H2BC1, MS4A13, MYOT, GLP2R, P2RY6, NTRK2, GJA3, XPNPEP2, TMPRSS11A, RHOXF2B, SLC6A1, SLC5A2, GPR55, ARHGDIB, FPR1, TAS2R30,
LYLDT1, MIP, LDHAL6A, OR51B5, THPO, TNFRSF19, TMEM95, OR2A5, ISM2, OR52H1, GAB4, EMX2, CAMK2A, PAGE4, LMOD3, CCL19, KCNN4, VWA7, ISL1, ANKRD65, AQP6, AQP8, SHOX2, GRIN1, CLDN34,
GPR12, HCRT, MAMDC4, KLHL6, AQP9, IL19, GRIN3B, CHRNA3, LGALS12, C11orf42, OPTC, TM4SF19, CNR2, PPP1R27, TTC24, ITGAL, LRRC25, LHX5, ADGRD1, LOC124901872, MOBP, VSTM1, AICDA, SLC17A8, NT5DC4,
TP63, GPR68, TNR, RSAD2, SPATA32, CLCNKA, TMEM86A, CCL27, C17orf107, APOF, NAT16, CD8A, ZNF366, CYBB, CARD9, ITGBL1, PPEF2, DAND5, ADGRF5, SP100, POTEE, TMEM132E, ANGPTL6, TTC23, SLIT2,
OVCH1, IGFBP7, DDX60, POLI, KARS1, GPHN, SPEN, FGF11, SIRT3, NHSL2, MTHFD1, RIMS1, FHIP2A, AGPAT5, KCNAB2, BAG3, USP11, TTLL9, MIEN1, KCNJ3, TNNI3, CTNNBIP1, IGSF5, TAOK3, AKAP1,
HRH1, ATAD1, RBM48, ZNF626, USP46, BRD10, POLR2A, CERS2, BTBD7, KCNH7, RRP36, RPS6KA3, NCBP2, MAP3K5, PAGR1, GPHRB, SHARPIN, ZNF277, HACL1, MARK4, VKORC1L1, UBAP1, ABT1, TANGO6, CDON,
OVOL2, NES, SND1, RBM45, ZNF92, CRIP3, HSD17B1, FTCD, CCDC158, CNRIP1, CHST1, COL11A2, RABGGTA, SAMD10, GOLPH3, YRDC, CD74, ACER3, PFKP, SHFL, CYP46A1, ZNF850, SBK2, SERTAD3, EEFSEC,
NID1, ZNF514, CXXC1, SDAD1, RNF121, TADA3

Decreased expression (140):
ADAMTS4, KLHDC8A, ZFTRAF1, ARSD, GET4, GABRQ, ACTA1, KCNK7, SLC6A18, IL4I1, PLET1, HMGCLL1, TMEM229B, SYNM, CYP2A13, TP53TG5, ARRDC2, TGFB3, PITX3, ADAM20, CASR, CCDC68, GLRA1, ALLC, SYTL5,
TNFAIP3, CEL, AMH, MPPED1, TMPRSS5, KLHL15, LRRC26, COL17A1, GLI4, ENTPD2, TMEM179, OAF, MEPE, CIMAP3, GSDMA, GINS2, DCHS2, MBTPS1, PTTG1IP, LEAP2, SMARCD2, ZNF805, POLR2G, KHSRP, C1orf226,
SF3B6, LRFN2, COX7B, CLDN15, HLA-DRA, GYPC, SLC35A2, RAD23B, MGME1, ZNF746, SGTA, PSMB6, PLXNA2, TEPSIN, CYB5R1, ARPC1A, ABCG1, TRIOBP, KLHDC4, CUL1, SALL4, PLXDC1, ADRA2B, MAT1A, TADA2B,
NDUFA8, CALU, MEGF10-DT, TMEM144, CTSK, PPM1J, POLR2I, ATAD3B, HCFC2, SHQ1, SEC61B, SHC1, PKN1, XKR7, FAM89A, H2BC7, SLC6A11, IFT70B, TM4SF18, EPHA3, CHGB, COQ3, ZNF674, SDCBP, SDR42E1,
LAMA4, CRYBB1, RDH12, FOXO6, NUP37, NACA, MCM9, MUC12, SPON1, RPSA2, CDA, PHOSPHO2, SH2D2A, FBRS, F8A1, C5orf47, SLC25A38, TFPT, BIN1, MOSPD1, POLR3D, GRSF1, CFAP20, SAT1, DAZL,
POLR3B, PLPP3, COL8A2, PCMT1, CBX7, CUX2, EFR3A, SKP1, NBPF26, CNPY4, TACC1, DCAF13, E2F7, PYM1, RCC1L

Gene set: NOTO
